Gene list: LJP005 HA1E 24H-buparlisib-10
Species: Homo sapiens
Database: Enrichr library LINCS L1000 Chem Pert
Set type: genes differentially expressed after treatment with a drug or compound
Resource: https://clue.io/

Up-regulated or higher (113):
ABCA1, ABCG1, ADA2, AMDHD2, ANXA1, ARHGDIB, ARL4C, ATP9A, AZGP1, CAMK2N1, CAMLG, CCND1, CD14, CD44, CD55, CD74, CD99, CDK19, CDKN1A, CENPE, CHAC1, CHI3L1, CHST1, CLEC2B, CNPY3,
CREBL2, CXADR, CYTH2, DHPS, DHRS3, DUSP4, DUSP6, EGFR, EGR1, ETV1, EVI2A, EVI2B, FABP4, FAP, FCGRT, FOXG1, FOXO4, GLRX, GPR37, GPX4, H1-2, H2AC6, HECA, HES1, HLA-DPA1,
HLA-DPB1, HMGA1, HMGA2, HSD17B11, HSD17B2, IGBP1, IL1B, IRS2, ITPRID2, JADE2, KCNJ2, KIF14, KIZ, KLHDC2, KRT81, KYNU, LAPTM5, LDB2, LETMD1, LMO2, LPXN, LXN, LY96, MAFF, MYO10,
N4BP2L1, NELL2, NETO2, NOP53, NOTCH1, NPDC1, NT5E, OPHN1, PCSK1, PDE2A, PGGHG, PLPP2, POSTN, PRKAR2B, PTGS1, RB1CC1, RESF1, RGS10, RPS11, SAT1, SLC25A6, SLC35G2, SLC38A2, SNHG32, SOX4,
SPRY4, STC1, STX1A, SYNE3, TCEA2, TFPI, TFPI2, TGIF1, TPP1, TRBC1, TRIB2, TUT7, YBX3

Down-regulated or lower (115):
- RHOB (ras homolog family member B)
- PEG3 (paternally expressed 3)
- MYH10 (myosin heavy chain 10)
- SQLE (squalene epoxidase)
- ALDH1A1 (aldehyde dehydrogenase 1 family member A1)
- ICAM1 (intercellular adhesion molecule 1)
- EBP (EBP cholestenol delta-isomerase)
- CCL2 (C-C motif chemokine ligand 2)
- IFIT1 (interferon induced protein with tetratricopeptide repeats 1)
- PDIA6 (protein disulfide isomerase family A member 6)
- AOC1 (amine oxidase copper containing 1)
- CD24 (CD24 molecule)
- RAB11FIP1 (RAB11 family interacting protein 1)
- LAPTM4B (lysosomal protein transmembrane 4 beta)
- RRM2 (ribonucleotide reductase regulatory subunit M2)
- TSPYL1 (TSPY like 1)
- CLN5 (CLN5 lysosomal BMP synthase)
- COL5A1 (collagen type V alpha 1 chain)
- PEG10 (paternally expressed 10)
- SLC1A4 (solute carrier family 1 member 4)
- IDI1 (isopentenyl-diphosphate delta isomerase 1)
- CDC6 (cell division cycle 6)
- PRDX4 (peroxiredoxin 4)
- PALLD (palladin, cytoskeletal associated protein)
- PSPH (phosphoserine phosphatase)
- DEFB1 (defensin beta 1)
- CXCL14 (C-X-C motif chemokine ligand 14)
- MTHFD2 (methylenetetrahydrofolate dehydrogenase (NADP+ dependent) 2, methenyltetrahydrofolate cyclohydrolase)
- MX1 (MX dynamin like GTPase 1)
- DHCR7 (7-dehydrocholesterol reductase)
- OAS3 (2'-5'-oligoadenylate synthetase 3)
- DHCR24 (24-dehydrocholesterol reductase)
- GREB1 (growth regulating estrogen receptor binding 1)
- DPT (dermatopontin)
- BNIP3 (BCL2 interacting protein 3)
- SCD (stearoyl-CoA desaturase)
- BHLHE40 (basic helix-loop-helix family member e40)
- NFIL3 (nuclear factor, interleukin 3 regulated)
- DLK1 (delta like non-canonical Notch ligand 1)
- SPINK1 (serine peptidase inhibitor Kazal type 1)
- SPRR1A (small proline rich protein 1A)
- RHCG (Rh family C glycoprotein)
- QPRT (quinolinate phosphoribosyltransferase)
- ITPR1 (inositol 1,4,5-trisphosphate receptor type 1)
- KCNJ16 (potassium inwardly rectifying channel subfamily J member 16)
- SIAH2 (siah E3 ubiquitin protein ligase 2)
- SPEN (spen family transcriptional repressor)
- P4HA2 (prolyl 4-hydroxylase subunit alpha 2)
- HSPB8 (heat shock protein family B (small) member 8)
- GSTM3 (glutathione S-transferase mu 3)
- TUFT1 (tuftelin 1)
- ADGRG1 (adhesion G protein-coupled receptor G1)
- TMEM255A (transmembrane protein 255A)
- OAS1 (2'-5'-oligoadenylate synthetase 1)
- PCP4 (Purkinje cell protein 4)
- TRIM16 (tripartite motif containing 16)
- TUBB2A (tubulin beta 2A class IIa)
- NFKBIA (NFKB inhibitor alpha)
- IGFBP3 (insulin like growth factor binding protein 3)
- AK4 (adenylate kinase 4)
- ARG2 (arginase 2)
- AKR1B10 (aldo-keto reductase family 1 member B10)
- RDH11 (retinol dehydrogenase 11)
- PPP1R3C (protein phosphatase 1 regulatory subunit 3C)
- ISG15 (ISG15 ubiquitin like modifier)
- EGF (epidermal growth factor)
- NUPR1 (nuclear protein 1, transcriptional regulator)
- HMGCR (3-hydroxy-3-methylglutaryl-CoA reductase)
- SCARB1 (scavenger receptor class B member 1)
- HILPDA (hypoxia inducible lipid droplet associated)
- MYBL2 (MYB proto-oncogene like 2)
- CADM1 (cell adhesion molecule 1)
- TFRC (transferrin receptor)
- IFI27 (interferon alpha inducible protein 27)
- DBI (diazepam binding inhibitor, acyl-CoA binding protein)
- SRC (SRC proto-oncogene, non-receptor tyrosine kinase)
- CYP51A1 (cytochrome P450 family 51 subfamily A member 1)
- FKBP14 (FKBP prolyl isomerase 14)
- MSMO1 (methylsterol monooxygenase 1)
- ADM (adrenomedullin)
- ABAT (4-aminobutyrate aminotransferase)
- MATN2 (matrilin 2)
- CPE (carboxypeptidase E)
- FEN1 (flap structure-specific endonuclease 1)
- GOLM1 (golgi membrane protein 1)
- KLF4 (KLF transcription factor 4)
- NCAM1 (neural cell adhesion molecule 1)
- SPINK5 (serine peptidase inhibitor Kazal type 5)
- HMGCS1 (3-hydroxy-3-methylglutaryl-CoA synthase 1)
- SORD (sorbitol dehydrogenase)
- NPR3 (natriuretic peptide receptor 3)
- CLIC3 (CLIC family member 3)
- ROBO1 (roundabout guidance receptor 1)
- KAZN (kazrin, periplakin interacting protein)
- HSPA1A (heat shock protein family A (Hsp70) member 1A)
- TTC39A (tetratricopeptide repeat domain 39A)
- IFI6 (interferon alpha inducible protein 6)
- ATP1B1 (ATPase Na+/K+ transporting subunit beta 1)
- DDIT4 (DNA damage inducible transcript 4)
- KRT13 (keratin 13)
- PGM1 (phosphoglucomutase 1)
- DIO2 (iodothyronine deiodinase 2)
- CDC25A (cell division cycle 25A)
- CYP1B1 (cytochrome P450 family 1 subfamily B member 1)
- PLOD2 (procollagen-lysine,2-oxoglutarate 5-dioxygenase 2)
- PHGDH (phosphoglycerate dehydrogenase)
- IFI44L (interferon induced protein 44 like)
- LCN2 (lipocalin 2)
- ALDH18A1 (aldehyde dehydrogenase 18 family member A1)
- INSIG1 (insulin induced gene 1)
- SFN (stratifin)
- TNFAIP3 (TNF alpha induced protein 3)
- BST2 (bone marrow stromal cell antigen 2)
- TARS1 (threonyl-tRNA synthetase 1)
- PDIA3 (protein disulfide isomerase family A member 3)
